# Levobupivacaine (hydrochloride)_HOP62

Organism: Homo sapiens
Source: Harmonizome dataset Tahoe Therapeutics Tahoe 100M Perturbation Atlas
Set type: drug perturbation
Association: gene-drug perturbation associations by differential expression of gene following drug perturbation
Measurement: gene expression by RNA-seq

Levobupivacaine (hydrochloride) perturbation in HOP62 cell line (Tahoe Therapeutics)

Increased expression (100):
- NDRG1 (N-myc downstream regulated 1)
- UACA (uveal autoantigen with coiled-coil domains and ankyrin repeats)
- KCNMA1 (potassium calcium-activated channel subfamily M alpha 1)
- RACK1 (receptor for activated C kinase 1)
- IGFBP3 (insulin like growth factor binding protein 3)
- SIPA1L3 (signal induced proliferation associated 1 like 3)
- JARID2 (jumonji and AT-rich interaction domain containing 2)
- LAMB3 (laminin subunit beta 3)
- SEPTIN9 (septin 9)
- CDH13 (cadherin 13)
- FN1 (fibronectin 1)
- COL6A3 (collagen type VI alpha 3 chain)
- COL5A1 (collagen type V alpha 1 chain)
- PRELID2 (PRELI domain containing 2)
- CALM1 (calmodulin 1)
- RPL35A (ribosomal protein L35a)
- ITGA3 (integrin subunit alpha 3)
- EFNA5 (ephrin A5)
- RFX8 (regulatory factor X8)
- HPCAL1 (hippocalcin like 1)
- GRB10 (growth factor receptor bound protein 10)
- PITPNC1 (phosphatidylinositol transfer protein cytoplasmic 1)
- FLNA (filamin A)
- PLEC (plectin)
- KLF7 (KLF transcription factor 7)
- CENPF (centromere protein F)
- TNS1 (tensin 1)
- MT2A (metallothionein 2A)
- AKAP12 (A-kinase anchoring protein 12)
- NAV1 (neuron navigator 1)
- VEGFA (vascular endothelial growth factor A)
- EEF2 (eukaryotic translation elongation factor 2)
- RASA3 (RAS p21 protein activator 3)
- RPL23 (ribosomal protein L23)
- PDE10A (phosphodiesterase 10A)
- LRRFIP1 (LRR binding FLII interacting protein 1)
- RPL37A (ribosomal protein L37a)
- RAI1 (retinoic acid induced 1)
- MYH9 (myosin heavy chain 9)
- HNRNPA2B1 (heterogeneous nuclear ribonucleoprotein A2/B1)
- NAV2 (neuron navigator 2)
- SDK1 (sidekick cell adhesion molecule 1)
- SHB (SH2 domain containing adaptor protein B)
- TPI1 (triosephosphate isomerase 1)
- ANKRD11 (ankyrin repeat domain 11)
- RPS8 (ribosomal protein S8)
- RPS12 (ribosomal protein S12)
- G0S2 (G0/G1 switch 2)
- CAVIN1 (caveolae associated protein 1)
- HJURP (Holliday junction recognition protein)
- PRSS23 (serine protease 23)
- RPL30 (ribosomal protein L30)
- TRIO (trio Rho guanine nucleotide exchange factor)
- DDIT4 (DNA damage inducible transcript 4)
- MACF1 (microtubule actin crosslinking factor 1)
- GBE1 (1,4-alpha-glucan branching enzyme 1)
- STC1 (stanniocalcin 1)
- RPL26 (ribosomal protein L26)
- BACE2 (beta-secretase 2)
- SLC6A6 (solute carrier family 6 member 6)
- RPS4X (ribosomal protein S4 X-linked)
- AGAP1 (ArfGAP with GTPase domain, ankyrin repeat and PH domain 1)
- RPL11 (ribosomal protein L11)
- SEMA4B (semaphorin 4B)
- ANGPTL4 (angiopoietin like 4)
- YBX1 (Y-box binding protein 1)
- COL6A2 (collagen type VI alpha 2 chain)
- AFF3 (ALF transcription elongation factor 3)
- RPL7 (ribosomal protein L7)
- ATXN1 (ataxin 1)
- RPL34 (ribosomal protein L34)
- CFAP20DC (CFAP20 domain containing)
- SERF2 (small EDRK-rich factor 2)
- RPL9 (ribosomal protein L9)
- LGALS1 (galectin 1)
- FRMD4A (FERM domain containing 4A)
- PAG1 (phosphoprotein membrane anchor with glycosphingolipid microdomains 1)
- ARHGAP22 (Rho GTPase activating protein 22)
- CD59 (CD59 molecule (CD59 blood group))
- BNIP3L (BCL2 interacting protein 3 like)
- RPS19 (ribosomal protein S19)
- RPL3 (ribosomal protein L3)
- MKI67 (marker of proliferation Ki-67)
- EPN2 (epsin 2)
- MTSS1 (MTSS I-BAR domain containing 1)
- RPS3 (ribosomal protein S3)
- UBE2O (ubiquitin conjugating enzyme E2 O)
- NACA (nascent polypeptide associated complex subunit alpha)
- SLCO4A1 (solute carrier organic anion transporter family member 4A1)
- APBB2 (amyloid beta precursor protein binding family B member 2)
- MYO10 (myosin X)
- ZMYND8 (zinc finger MYND-type containing 8)
- WDFY2 (WD repeat and FYVE domain containing 2)
- FMN1 (formin 1)
- F3 (coagulation factor III, tissue factor)
- SPAG5 (sperm associated antigen 5)
- PPFIBP1 (PPFIB scaffold protein 1)
- CEP250 (centrosomal protein 250)
- MPRIP (myosin phosphatase Rho interacting protein)
- RPL12 (ribosomal protein L12)

Decreased expression (100):
GAPDH, SERPINE1, HSP90B1, CD44, PLOD2, UBC, HSPA5, P4HB, AHNAK, HSP90AB1, RTN4, PABPC1, VIM, LDHA, ENO1, FNDC3B, CXCL8, PDIA3, DCBLD2, ELL2, PKM, ASPH, CRIM1, VMP1, PHLDA1,
FOSB, RPS27A, HSP90AA1, EGR1, VCL, KPNA4, CANX, ZFAND3, PCBP2, ATP2B1, PDIA4, JUN, IER3, NAMPT, CTNNA1, PDIA6, THBS1, RAB1A, ABL2, TXNRD1, SPARC, TXNIP, TBL1XR1, GNB1, SMURF2,
ANKRD28, BICD1, EXT1, ARIH1, RYBP, QKI, ACTN4, KDM2A, SETD5, TIMP2, CLIC4, CCND1, TIMP1, CTNNB1, TSC22D2, SIPA1L1, SFPQ, YWHAZ, ZNF207, CCNI, RAB7A, SLC25A36, UGCG, WASF2, CALU,
TFRC, SYAP1, BHLHE40, HELZ, RLF, USP3, NPM1, NFKB1, HIF1A, NUCKS1, PRKDC, BRD2, EIF4A1, RHEB, KDM3A, UBR5, ADAM9, POLR2A, ANXA2, ERO1A, AP2B1, ATP2A2, LOC112694756, COPA, ZNF292
